# Myc KD mouse GSE30323 sample 2609

Organism: Mus musculus
Source: Enrichr library Gene Perturbations from GEO
Set type: genes differentially expressed after knockdown, knockout, mutation or overexpression of the named gene
Resource: http://www.ncbi.nlm.nih.gov/geo/

Up-regulated or higher (300):
1700001O22Rik, 1700012D01Rik, 2310030G06Rik, 2810416G20Rik, 3300002P09Rik, 6230424C14Rik, 9930012K11Rik, A530020G20Rik, A930007A09Rik, Abca1, Abca7, Abcb4, Abhd3, Abi3bp, Ackr3, Actn3, Adam23, Adamts9, Adgrd1, Adgrg2, Agtr1a, AI414330, Akr1c12, Akr1c13, Aldh6a1,
Alpl, Ankrd42, Aoc3, Aox1, Apol7b, Appl2, Arhgap18, Arhgap20, Artn, Atg16l2, B230311B06Rik, BC029722, Bicc1, Bmp4, Brinp3, Bscl2, C1qtnf1, C1ra, C1rb, C1s1, C4b, Calhm5, Calhm6, Ccl8, Ccn5,
Cdhr1, Cdk19, Cdo1, Cebpa, Cerk, Cfap144, Cirbp, Cldn15, Col14a1, Col18a1, Col4a2, Col6a1, Col6a2, Crlf2, Csgalnact1, Cygb, Cyp26b1, Cyp2f2, Cyp4v3, Daglb, Dbp, Ddt, Dkk3, Dnaaf4, Dnajc12,
E130110O22Rik, Ednrb, Efs, Ehhadh, Lbp, Elobl, Emb, Emilin2, Enpep, Enpp5, Eola1, Ephb6, Esr1, Fam13c, Fam229b, Fbxl16, Fbxo2, Fgfrl1, Fitm2, Fmod, Foxc1, Fuom, Fzd1, Galnt9, Gatd3a, Gclm,
Gfpt2, Ggt5, Ginm1, Gjb5, Gldc, Gm13275, GM19491, Gm8615, Gnpda1, Gpat3, Gpnmb, Gpr39, Gprc5b, Greb1, Gsta4, Gstm4, Gstt1, Gstt3, H2ac18, H2ac19, H3c14, H3c15, Heg1, Higd1c, Hmox1,
Hnrnph3, Hoxb5, Htra4, Idh1, Ifit3, Ift70b, Igdcc4, Igf2bp1, Igfbp3, Igfbp5, Il1rl2, Il33, Inha, Irak3, Isl1, Jmjd8, Khk, Klf2, Klhl29, Ldhb, Lhx2, Lpl, Lrg1, Lrig3, Lrp11,
Lrrcc1, Lrrn4cl, Lyz1, Lyz2, Lztr1, Magi2, Mal, Man1a, Manba, Medag, Mest, Mettl24, Mfsd12, Mmp11, Mmp19, Mn1, Mpped2, Mterf2, Myo18a, Myrf, N4bp2l1, Nap1l5, Nat8, Nat8f1, Nat8f5,
Nav1, Nbea, Nhlrc3, Niban1, Ninl, Notch3, Npr3, Nrbp2, Ogn, Olfml3, Ostm1, Paqr4, Parm1, Pde5a, Pde8a, Pdgfra, Perp, Phyh, Pik3ip1, Pink1, Plekhg6, Plin4, Plpp3, Pltp, Plxnd1,
Pogk, Ppfia2, Ppl, Ppm1h, Ppp1r3c, Prcd, Prelp, Mbp, Prickle2, Prkag3, Prl2c3, Pmp22, Rab29, Rarres1, Rasa3, Rasl11a, Rasl11b, Rasl12, Rbbp9, Rbm43, Rdh9, Reck, Rgcc, Rnd2, Rnf125,
Rnf167, Rorb, Rras2, Rsph9, Rtl8c, Rtn4rl1, Rtn4rl2, S100a13, Satb1, Sbsn, Scara5, Cd36, Scel, Scg2, Selenop, Sema3c, Serpinb1a, Serpinb9, Sesn1, Sfrp1, Sft2d2, Slc10a6, Slc18b1, Slc24a3, Gda,
Slc37a2, Slc45a3, Slc67a2, Slco2a1, Smarcc2, Smim1, Smoc1, Sned1, Sorcs1, Xdh, Sowahc, Sparcl1, Speer4a2, Sphk1, Srpx2, Stac2, Sulf2, Suox, Syce2, Synpo, Tap2, Tcea3, Tcp11l2, Tcta, Tdrp,
Tfpi, Thbd, Thbs2, Timp3, Tle2, Tlr1, Tm2d2, Tmc6, Tmem140, Tmem158, Tmem178, Tmem223, Tmem53, Tmem86a, Tnxb, Ugt1a10, Uhrf2, Vdr, Vegfd, Vnn1, Wif1, Wnk4, Zfp423, Zfp503

Down-regulated or lower (299):
2010109K09Rik, 2200002D01Rik, 2310076G05Rik, 2610318N02Rik, 3110040M04Rik, 4930503L19Rik, 5830407P18Rik, 9930031P18Rik, A130064L14RIK, A430108E01RIK, A730054J21Rik, Ablim3, Acot7, Adamtsl3, Adcy7, Adcyap1r1, Adh7, AF067061, AF067063, AI506816, Akr1e1, Alcam, Aldh1a7, Aldh1l2, Alyreffm10,
Angptl2, Ankrd37, Aqp1, Arsj, As3mt, Asns, Aspm, Ass1, Atf3, AU020206, Bach2, Basp1, Bbs12, BC023969, BC080696, Bcat1, C77673, Ca6, Cadm4, Cbr2, Ccn4, Ccne2, Cd24a, Cdc42ep3, Cdc6,
Cdca7l, Cdsn, Cela1, Cenpe, Cenpf, Cep55, Cers4, Ces1g, Cfap20dc, Cgref1, Chac1, Chst15, Cnn1, Crip1, Cspg4, Csrnp1, Cthrc1, Cyp2j6, D130062J21Rik, D15Wsu126e, D17H6S56E-5, D9Ertd306e, Dact1, Ddias, Depdc1a,
Diaph3, Dkc1, Dkk2, Dpep1, Dpysl3, Dubr, Dusp4, Dusp5, Dynap, Dyrk3, Egr1, Egr2, Eif1ad6, Eif1ad8, Elfn1, Elovl4, Emp2, Eno3, Ereg, Eva1b, Exo1, Fabp5, Fabp7, Fam111a, Fam131b,
Fancb, Fhl1, Flnb, Flrt2, Foxp2, Fxyd5, G2e3, Gdf15, Gdnf, Gjb4, Gm13043, Gm15867, Gm2897, Gm3373, GM3601, Gm5879, Gm8096, Gnai1, Gnb4, Gpr153, Gpt2, Grem2, Gsta1, Gsta2, Gsr,
Gzmd, Gzme, H2-M9, H2ac23, Hacd4, Haus6, Hbegf, Hck, Hdgfl3, Hells, Hes1, Hey2, Hmga2, Hmgb3, Htra1, Ifrd1, Ifrd2, Igsf11, Il11, Il15, Il1rl1, Ipo7, Iqschfp, Itga6, Itpr3,
Itprip, Ivns1abp, Kcnc2, Kcnk2, Kcnk6, Kcnn4, Kctd15, Khdrbs3, Kif11, Kif23, Kif26b, Klf5, Knl1, Krt7, Lama2, Lama4, Lancl2, Lancl3, Lce1f, Lipo1, Lmo1, Lmo7, LOC100504837, Lpar4, Lpin3,
Lrp8, Lrrc8b, Lrrc8c, Lsm2, Mamdc2, Map2, Map6, Mcm2, Mcpt8, Mex3b, Mir17hg, Mir1949, Mki67, Mlh3, Mmp13, Mnd1, Msn, Mthfd2, Mybl2, Myo1b, Naalad2, Nap1l2, Ncam1, Ncapg, Ncapg2,
Ngef, Nipal1, Noct, Myc, Nostrin, Nox4, Npm3-ps1, Npy1r, Tec, P2ry10b, Pbk, Pcdh18, Pck2, Pdlim4, Pgap4, Phgdh, Plac8, Plk4, Ccn3, Pmaip1, Polr3g, Postn, Ppbp, Ppid, Ppp1r1a,
Prelid2, Psat1, Ptgs2, Rab26os, Rac3, Rad18, Rhox5, Cck, Ripor2, Rlf, Rnf128, Rps6ka4, Rrad, Sacs, Schip1, Selp, Serpinb2, Serpinb9b, Serping1, Shcbp1, Sinhcaf, Slc16a3, Slc17a6, Slc25a13, Slc39a10,
Slc7a5, Slco4a1, Slit3, Smarca1, Smc2, Smc4, Smco4, Smoc2, Snhg3, Sp8, Svip, Tagln, Tcstv1a, Tcstv2c, Tcstv6a, Tent5a, Tes, Tfrc, Tgfbi, Tgif1, Thy1, Timm8a1, Tll1, Tm4sf1, Tmem47,
Tnc, Tnfrsf11b, Trib3, Tro, Tslp, Tspan2, Tubb2a-ps2, Tubb2b, U90926, Ube2c, Uhrf1, Unc5c, Usp1, Usp17la, Vldlr, Blm, Wdr74, Wnk3, Xkr6, Zfp101, Zfp146, Zfp422, Zfp469, Zscan4a

Study: GSE30323
